Organism: Homo sapiens
Source: Enrichr library Sciplex Drug Perturbation Signatures 2025
Set type: genes differentially expressed after treatment with a drug or compound
Resource: https://jaspar.elixir.no/

Up-regulated or higher (499):
SLC1A5, SMARCC2, ITSN1, TMEM50A, EI24, AFF1, TRIP12, CENPB, SCAF1, APLP2, RPS18, DNAJC21, BAZ1A, TPT1, LIMD1, NKTR, NECTIN2, GNB1, RPS27, RAI14, RB1CC1, TTC33, INO80, SPTBN1, NES,
OTUD4, KIAA1958, RALA, SORT1, DOT1L, PLA2G12A, AP3D1, INO80D, CSPP1, PTPN2, EPS15, CASK, EIF3K, EIF3A, RPLP1, LTBP1, CEP128, SUSD1, HEXA, NOL9, NLK, RPL5, YDJC, MTDH, UBQLN1,
CPT1A, TMEM135, ZNF623, AKIRIN1, SMG7, UBXN4, HBE1, GGPS1, SLC25A43, TMBIM6, KDM5B, MBTPS1, GMPR, PDIA6, CAVIN1, PRELID2, SDC3, PPIA, BRD10, LDHA, CFDP1, NAE1, UBE2E1, ADAMTSL4, MYH9,
XRN1, CHD4, KTN1, SUMO2, GNGT1, ARID3A, MGAT5, DDX42, STAT5B, RCOR1, CD63, G3BP2, POLR1B, MFGE8, GOLIM4, CDC37, PFKFB4, HNRNPC, SSNA1, PDIA5, ELF4, TGFB1, SLC2A1, EP300, NSD3,
STXBP5, CD81, RUVBL2, HELZ, PEX14, SNU13, PKN2, DAGLB, ATP6V1H, PPM1F, FOXP1, HS2ST1, FTH1, RPS6KC1, SLCO2B1, PTTG1IP, PRPF40A, CSTPP1, TIMP1, MAN2A1, IGF2R, LMAN2, DRC8, LARS1, GTF2I,
PMEPA1, RAB40C, GALNT5, ASH1L, KCNC3, CNNM2, PDLIM5, FLNB, BACH2, DNPEP, EVI5, TLK2, ENO1, AARS1, RPL13A, UBTF, GPS2, RPS14, MIA3, PLCL1, LOC112694756, CHIC2, HIVEP3, CDKAL1, GDNF,
TAF4B, ZNF518B, FNIP2, PLEC, STK24, NUP107, DIDO1, ACSS2, KRT18, VPS13B, SASH1, RPL11, PABPC1, GPC5, CAMKK1, COX7C, TRMU, MTPN, EHMT1, ADGRB3, DEGS1, YBX1, RTN3, BSG, HNRNPA0,
TOX4, PDIA4, RAB31, PTGES3, MUSK, VPS13D, AZIN1, SAMD4A, MACF1, GPHRA, EZR, RPL14, MED15, USP9X, LMAN1, ACACA, RPLP0, POLR3H, FNDC3A, PIKFYVE, SFMBT2, RNGTT, ASF1B, HIC2, PSMB2,
KNOP1, BAZ2A, ODR4, ACER3, RPL35, PTBP3, TXNRD1, UBR3, RPS6, SNX8, ELF2, UBE3C, CALU, HMGA1, RPL18, RAB3GAP1, ARHGAP6, CLIP1, NFATC2, SAMD8, SMG6, ELAPOR2, EMC3, PLIN3, RAD23B,
EXOC6, RPS2, ELMOD3, ERBIN, MAP4, GAPVD1, SLC20A1, GCC2, ARL5A, ABL1, USP14, SON, RNF24, NSMCE2, CENPF, ZNF398, ZFPM2, IGF2BP1, ZNF652, MYADM, ANAPC16, OGA, DYNLRB1, SLC30A9, UBE2J1,
MFSD12, TRPS1, SPATS2, LBR, ITGA5, HSPB1, KIF21A, KIF2A, COX8A, CALB1, BTRC, CFAP161, CCT8, TNIK, SRRM1, TFRC, PHKB, KHDRBS1, CANX, NAA25, ZEB2, WDR26, RTTN, ZCCHC7, GATA2,
RPL38, MARK4, SMG5, SNRPD3, CMSS1, PDE7A, RNF213, MBNL1, ATP5MC3, NGLY1, ANK3, NPLOC4, CALR, BRK1, HBG1, ARHGEF12, RNF126, CTSH, GBE1, STMN1, HEPH, SQSTM1, DCP2, DOCK8, PPP6R3,
ITPRID2, GOLM2, ANKRD11, FOSL1, MARCHF7, CSNK1A1, ETFA, TNFRSF1B, PRAME, BMPR2, PPP2R1B, LRP10, COPE, PPP6R2, SPPL2B, WDR37, HSF1, CNST, ZYG11B, PTH2R, PTPN1, PLIN2, PPP1R9B, CDK4, POTEF,
RPS23, PSMB7, SSR3, MIPOL1, TUBA1B, EIF3H, CDK6, BMP2K, AKR7A2, TARS1, SOX5, SLC38A2, COX19, ADIPOR2, FLNC, RICTOR, NUDT3, PPP1R12A, TMEM131, PLEKHA2, SOCS4, ZNF644, PPHLN1, NUCKS1, RILPL2,
LRIF1, CDH12, ITPR1, F11R, NDUFB2, SSBP2, TLK1, NDUFA5, PTGES2, RPL32, PHACTR2, EPC1, ACTR2, DKC1, POM121C, ZHX3, ATP11C, DNAJC1, SBNO1, NEB, LIN52, PHF20, UQCR11, ATP5F1B, KEAP1,
FOXN2, WBP1L, AKAP8, WTAP, STARD7, KAT6A, RHOC, PRKDC, CBR4, CRY1, SMYD3, SNX13, UBAP2, HSP90AB1, GSTK1, SLC6A6, SYNRG, ORAI2, LEPROT, PCSK6, RNF19A, PECAM1, RPN2, CHD8, CAP1,
ABCC1, ATP5PO, TMOD3, NPC1, CNTN5, NCOR1, CDK5RAP2, KCNH2, PPM1E, MYO1D, ATP6V0A1, DYNC1H1, PACS1, MBOAT7, P4HB, CDK17, CSNK1G2, SLC31A1, BIRC6, DENND1A, PDPK1, PI4KA, ACVR2B, CHML, RPL19,
COMT, SCMH1, TOMM20, RPLP2, INTS4, INSIG1, DDIAS, RPL4, MCM8, TSC22D2, VAC14, PDCD10, ETF1, PCMT1, BCAP31, RERE, CCT5, MAN1A1, OSBPL9, TP53BP2, PEX13, AP1G1, BPTF, RAD18, RPL10A,
TMEM33, AMBRA1, RNASE1, POGLUT3, RPL35A, ESYT2, PRR11, PPP1R8, GPR107, MSI2, SFTPA2, TSPAN14, SUGP2, RPL30, JUP, RTN4, EPC2, HACD3, MRPS5, SH3BGRL3, KLHL18, TBCA, HIPK2, DNAJC5, ACOD1,
RPS21, FTL, PRR16, MZT2A, SLC5A3, RTF1, PFN1, ASXL2, ANKRD27, IQGAP1, DENND4A, ELOVL1, RPS12, IQGAP2, DIAPH1, CALN1, GNL3L, RPL15, PRKCB, TRIR, LNPEP, BCAS3, CTNNB1, CPED1

Down-regulated or lower (499):
NMU, SAFB2, SCN9A, ABHD12, UIMC1, TNPO3, ORC5, VWA8, CREB5, PICALM, UBAP2L, CDC42BPA, ADNP, RRP1B, BAZ2B, METTL8, SETDB1, HSP90AA1, RBM26, VCL, ZFYVE9, NCOA1, KANSL1, GABRE, LRBA,
VDAC2, EXOC4, CERS6, WDHD1, GDA, PSMB1, TOP2A, EIF4G1, MAGT1, CHCHD3, SESN2, KLHDC10, PRDX1, G3BP1, POLE2, GPATCH4, ABHD5, HECTD1, DCAKD, PHF14, RBL1, LRRC61, ZNF562, TELO2, LRRC69,
KCNMB3, SLC45A4, NCAPG2, SATB2, BLTP2, RHOT1, RPS9, ATAD3A, ANXA4, HLCS, ATP2B4, ETV6, EEFSEC, NOC2L, LUC7L3, PDZD8, BRAF, SLC25A37, HERC1, ANO10, FAF1, POLK, FAM168B, SIRAL2, ZFAND3,
ZNF367, SETD2, RCC2, AGAP3, ACBD6, CLASP2, ZNF430, RBPJ, ACSM3, HNRNPM, CNKSR3, ERI1, AEBP2, MYO3B, TMEM164, SLC25A16, ATAD2B, RUFY1, RBMX, SMARCA4, ARFIP1, ATAD2, MARK3, FXR1, IGBP1,
CTBP2, ATG7, YWHAZ, NCAM2, ZNF292, FANCI, SNAP29, MED13L, SREBF2, ATXN7L1, SMURF1, RC3H1, CDR2, AKAP10, XRCC2, CR1L, EWSR1, TULP4, ADARB1, PPP1CA, RPS29, RBBP4, CLSPN, RAD51B, RHAG,
FARS2, ESRRB, NIBAN1, PI4KB, STAT5A, ELOVL5, FGGY, DLGAP5, TNRC6B, SMAD3, CCDC91, ST3GAL3, ENPP3, OPA3, SLC7A11, SIPA1L1, BAIAP2L1, MON2, NUP214, EIF2B3, CORO1B, EEF1D, DNAJC6, UPF1, PHACTR4,
CEP85, ZBTB20, LCOR, MMS22L, PHF21A, JARID2, GIPC1, HPRT1, ITSN2, FDFT1, USP47, WWOX, RAB1A, COQ8A, CDK12, KIF13A, RNF169, WDFY2, ZC3HAV1, CBFA2T3, VEGFB, TESK2, CCT3, RPL31, SLC25A3,
TBCK, GLUL, ARHGAP11B, SCLT1, CCT7, ATF7IP2, SCFD1, PAFAH1B1, CDK19, EPN2, CEP250, SNX14, SCAP, TNFRSF10B, TASOR2, H2BC8, KIF11, RNF216, DNAJC11, VAPA, PSMD5, VPS29, ZNF121, YJU2B, USP6NL,
FAM193A, SMG1, SKA2, NDUFV1, JMJD1C, TRIM37, TBL1XR1, TFR2, MYO1E, ZZZ3, RIPOR3, GLYAT, COMMD10, MSH2, CAB39, ZNF496, PIGU, MPV17, RAB11FIP1, EML4, HNRNPU, IGF2BP3, FLNA, SLC39A11, PHYKPL,
PCED1B, MED13, CARS1, HP1BP3, NUMB, DESI2, LRP8, SGMS1, FGF13, CCAR1, LRRFIP2, SRPK1, TAF15, CTNNA1, RELN, FASTKD1, HSPA9, CCDC125, ANKRD17, BCL2L1, ZNF124, RAD9A, ANKS6, COPA, ZNF609,
CSE1L, PPIL2, MAP3K7, TUBB, TPP2, TRIM24, MIB1, WDR33, CRADD, BLM, ANKRD12, MVD, CEP192, MCM3AP, DHX36, RBM33, GSE1, RARS2, ATG10, VTI1A, NME7, TTC7B, UBE2G2, NUP155, GOLGA4,
TAF1, PRMT3, RREB1, TM9SF4, H3C4, FNDC3B, PITPNA, ZMYND8, MTRFR, NARS2, SELENOF, LIN9, CLSTN1, LARP4B, METTL15, CNOT4, ELP4, VPS13A, NUP210, SEMA3A, DDX46, GABRA3, CRK, CTPS1, FAR1,
ITM2B, MARCHF3, PRR14L, SLC38A1, CSNK2A2, DAND5, CDC42SE2, EPB41L2, CA8, TNRC18, PIBF1, GFPT1, VPS72, CRPPA, H2AC6, SLC38A10, ADGRE2, TBC1D5, EDARADD, GPCPD1, NALF1, AGPS, DYM, FKBP8, NSUN6,
MRRF, UVRAG, SERBP1, ZNF429, RAB27A, SF3A3, GTF3C2, DNMT1, NFATC3, NLRP1, MAP3K5, MAPK1IP1L, HS3ST3A1, EIF4A1, SUPT3H, GPATCH8, KRIT1, NCBP1, TBCE, HSP90B1, TFCP2, CHD6, TXNIP, INTS6L, SUSD6,
FAM13A, CNOT10, MPHOSPH9, GIGYF2, BSDC1, MAST2, TEAD1, IMMP2L, FANCB, RAP1GDS1, PCSK7, SORCS1, MLLT10, SPPL2A, CAPZA2, TNRC6A, ATP2A3, BARD1, PIK3CB, H2AZ2, NFAT5, UBE2R2, PTK2, ASPM, CUL3,
ZRANB2, RBM39, ZC3H3, SCARB1, AHCYL2, YES1, NVL, CEP170, DCAF10, ARHGAP21, PDS5A, GAB2, NUDC, CHST11, CNTNAP2, SPRED2, DMD, BRCA1, ARID2, AOPEP, CLIP2, NBAS, CPEB3, DDHD1, KIDINS220,
MARCHF8, NUDT4, SLC10A7, PPP2R5C, ADGRV1, NCOA3, USP15, PRKCSH, CNOT1, GFOD1, ATP2A2, BZW2, ADAMTS3, PCDH9, ACTN4, NMT1, CEP85L, NIPBL, REV3L, ODF2, PPA1, KRT8, FBXO28, DROSHA, CNTRL,
FER, SMARCC1, PPA2, FDPS, SRBD1, RFX7, FAM171A1, AP3B1, DCHS2, AFG3L2, KANSL3, TGFBR1, LTAP1, OSBPL3, DYNC2I1, ABL2, CDCA2, MCCC1, GOSR1, WDPCP, PTBP2, CEP152, CDCA8, SOX6, CEP350,
KIF15, ROCK2, INTS6, UBE3D, ALG13, UBR5, GLO1, RHBDD2, ABHD3, MBOAT2, MYO18A, RUNX1, NQO2, PUS7, ADAMTS14, NCALD, SUCLG2, BDP1, DHDDS, ABCA7, AFDN, SACK1D, CMBL, TMOD1, CAPNS1,
MDN1, PIP4K2A, TBC1D22B, TAF1D, SPPL3, FYCO1, MCU, YME1L1, PCNP, ARID1B, TRAK1, CASS4, GAPDH, PSPC1, PRRC2C, KNTC1, KANK2, ASH2L, TRAPPC8, HMGCL, SMC5, SPG11, ESCO1, ENOSF1

Gene set: K562 BUSULFAN 100NM 24H
